Gene set: CPC010 HCC515 6H-BRD-K92317137-10.0
Species: Homo sapiens
Database: Enrichr library LINCS L1000 Chem Pert
Set type: genes differentially expressed after treatment with a drug or compound
Resource: https://clue.io/

Up-regulated or higher (158):
AASS, ABRAXAS2, ACAP1, AGRN, AK2, AKAP8L, AKAP9, AKR1B1, ANGPTL2, ANKRA2, ANKRD36BP2, APOE, ARHGAP33, ARHGAP35, ARHGEF3, ARHGEF6, ARL2BP, ARL4C, ARL6IP1, ARSD, ATAD2, ATG4B, ATP11A, ATP2B3, BATF,
BBX, BCLAF1, BIN2, BSPRY, C11orf71, C3AR1, C5, CA12, CA4, CACNG4, CACNG5, CALM3, CAPN10, CCDC59, CCL25, CCND3, CCR9, CD44, CDC27, CDK10, CEACAM7, CEP57, CEP68, CEP72, CFH,
CHD8, CIZ1, CLDN7, CLEC16A, CLU, CNTN1, COL11A2, COPZ2, CRKL, DDB2, DGCR11, DHPS, DHRS12, DICER1, DPM2, DPP4, DSG2, DSN1, DUSP5, DYNLT1, ECEL1, EDA, EDEM3, EIF3G, EML3,
EN1, ENSA, EPB41L2, EPS8, ERG, ESR1, EZH2, FAH, FAIM, FBL, FBXL12, FBXL6, FNBP1, FOXC2, GABRB3, GHR, GLP2R, GOLGB1, GPR22, GRN, GRTP1, GTF2H3, HDAC6, HEMK1, HFE,
HIGD1B, HIGD2A, HLF, HLTF, HNF4G, HNRNPAB, HOMER2, HSP90B1, HSPH1, HYMAI, IGFBP1, IGHM, IPO9, ITGB3, JPT2, KIF18B, KIRREL1, KLHL21, KXD1, LAP3, LRPAP1, MELK, MIA2, MPC2, MPIG6B,
MYOZ2, NABP1, NOP16, NOTCH1, NPBWR2, NR2F6, NREP, NUSAP1, OR10H2, PHGDH, PNLIPRP2, PODNL1, POLG2, PRCP, PSMB8, PTK2B, RARB, REEP5, REG1CP, RFC2, RHOV, RITA1, SH3BP5, SIRT3, SORBS3,
STIMATE, TAF4, TLCD3A, TRAPPC3, UBE3B, UTP14A, ZC3H7B, ZNF586

Down-regulated or lower (61):
HBB, BRD3OS, TALDO1, BLTP2, HUNK, HIP1R, API5, KCNA2, ID4, KRT31, BCKDHB, CALM1, ENPP1, IL1R1, CTTN, SLF2, CASKIN2, APMAP, CD164, ZNF493, EYA2, GNL3L, COPS7B, ETF1, ZNF821,
ATP2A3, AOX1, INO80B, B4GALT1, KCNK5, ADCY9, LEPR, WWC2, TMEM230, YRDC, RLBP1, SLC3A2, COCH, LSR, BMAL1, LPGAT1, COPS8, EHD2, ARHGAP33, ARMH3, HUS1, HESX1, NAV2, TLE1, ACOT7,
ZNF362, CPNE6, COX7A2, FOXD2, INPP5B, TANC2, MFNG, CDC14B, HLA-DRA, ENOPH1, B4GALT3
